Organism: Homo sapiens
Source: Harmonizome dataset LINCS L1000 CMAP Signatures of Differentially Expressed Genes for Small Molecules
Set type: small molecule perturbation
Association: gene-small molecule associations by differential expression of gene following small molecule perturbation
Measurement: gene expression by L1000 assay

Increased expression (31):
- 1060P11.3
- ABCC4 (ATP binding cassette subfamily C member 4 (PEL blood group))
- AKR1C2 (aldo-keto reductase family 1 member C2)
- AKR1C3 (aldo-keto reductase family 1 member C3)
- ALCAM (activated leukocyte cell adhesion molecule)
- ALDH1A1 (aldehyde dehydrogenase 1 family member A1)
- EMX2 (empty spiracles homeobox 2)
- EPHB2 (EPH receptor B2)
- FABP1 (fatty acid binding protein 1)
- FGFR3 (fibroblast growth factor receptor 3)
- H1-2 (H1.2 linker histone, cluster member)
- H2BC12 (H2B clustered histone 12)
- H2BC12L (H2B clustered histone 12 like)
- ID2 (inhibitor of DNA binding 2)
- IGFBP5 (insulin like growth factor binding protein 5)
- KCNJ16 (potassium inwardly rectifying channel subfamily J member 16)
- MATN2 (matrilin 2)
- NEAT1 (nuclear paraspeckle assembly transcript 1)
- PIR (pirin)
- PLA2G2A (phospholipase A2 group IIA)
- PLCB4 (phospholipase C beta 4)
- PNKP (polynucleotide kinase 3'-phosphatase)
- QPRT (quinolinate phosphoribosyltransferase)
- RGS2 (regulator of G protein signaling 2)
- TGFBI (transforming growth factor beta induced)
- TLE1 (TLE family member 1, transcriptional corepressor)
- TMT1A (thiol methyltransferase 1A)
- TNFSF10 (TNF superfamily member 10)
- TSC22D3 (TSC22 domain family member 3)
- UCHL1 (ubiquitin C-terminal hydrolase L1)
- ZG16 (zymogen granule protein 16)

Decreased expression (66):
IER2, GEM, DUSP5, TMEM158, EGR3, TNC, DKK1, AZGP1, HBEGF, IER3, KRT17, TGFA, CSNK1E, LIF, CSTA, UPP1, F3, RNF128, CCN1, CHST2, MCAM, SOX9, TRIM2, PDP1, RGCC,
TMPRSS3, FAS, SPAG4, PLAUR, EGR1, IGL, SPRY2, TACSTD2, ASPH, HES1, LTF, SORL1, JUNB, LYZ, SDC4, G0S2, GABRP, MAFF, HBB, TM4SF1, WFDC2, FAM3C, EGR2, CD55, PSD3,
SLC6A14, FOSL1, PHLDA1, DUSP6, EDNRA, HMGA2, TRDV3, CPA3, MYC, TGFBR2, MMP9, STX1A, SPRY4, ST3GAL5, ETV5, PHLDA2

Gene list: BRD-K05104363_PD-184352_MCF10A_3_h_1.11_um
